CPC014 MCF7 6H-d3943-10.0
Homo sapiens, Enrichr library LINCS L1000 Chem Pert

Set type: genes differentially expressed after treatment with a drug or compound
Resource: https://clue.io/

Up-regulated or higher (12):
- ADH5 (alcohol dehydrogenase 5 (class III), chi polypeptide)
- AMDHD2 (amidohydrolase domain containing 2)
- ASRGL1 (asparaginase and isoaspartyl peptidase 1)
- BRCA2 (BRCA2 DNA repair associated)
- CARMIL1 (capping protein regulator and myosin 1 linker 1)
- DEPDC1 (DEP domain containing 1)
- DLEC1 (DLEC1 cilia and flagella associated protein)
- DNAH17 (dynein axonemal heavy chain 17)
- EHD1 (EH domain containing 1)
- EPB41L1 (erythrocyte membrane protein band 4.1 like 1)
- PTK2B (protein tyrosine kinase 2 beta)
- SH3BP5 (SH3 domain binding protein 5)

Down-regulated or lower (4):
MPP3, COMMD8, STK38, ALOX5
